# CRCGN009_HEPG2_24H:N18

Organism: Homo sapiens
Source: Harmonizome dataset Carcinogenome Chemical Perturbation Carcinogenicity Signatures
Set type: small molecule perturbation
Association: gene-small molecule perturbation associations by differential expression of gene following small molecule perturbation
Measurement: gene expression by L1000 assay

9-ethyl-9h-carbazol-3-amine hydrochloride 0.63 um perturbation at 24 h in HEPG2 (Carcinogenome)

Increased expression (19):
- HERC6 (HECT and RLD domain containing E3 ubiquitin protein ligase family member 6)
- MLLT11 (MLLT11 transcription factor 7 cofactor)
- GSTZ1 (glutathione S-transferase zeta 1)
- ABCC5 (ATP binding cassette subfamily C member 5)
- PTGS2 (prostaglandin-endoperoxide synthase 2)
- C2CD2 (C2 calcium dependent domain containing 2)
- PPARG (peroxisome proliferator activated receptor gamma)
- SNAP25 (synaptosome associated protein 25)
- LPAR2 (lysophosphatidic acid receptor 2)
- HOXA10 (homeobox A10)
- CEP57 (centrosomal protein 57)
- TIAM1 (TIAM Rac1 associated GEF 1)
- MX1 (MX dynamin like GTPase 1)
- GPATCH8 (G-patch domain containing 8)
- NFATC4 (nuclear factor of activated T cells 4)
- PSMB8 (proteasome 20S subunit beta 8)
- RRS1 (regulator of ribosome synthesis 1)
- MX2 (MX dynamin like GTPase 2)
- IFIT1 (interferon induced protein with tetratricopeptide repeats 1)

Decreased expression (19):
- HERPUD1 (homocysteine inducible ER protein with ubiquitin like domain 1)
- OXA1L (OXA1L mitochondrial inner membrane insertase)
- EGF (epidermal growth factor)
- NRIP1 (nuclear receptor interacting protein 1)
- SLC35F2 (solute carrier family 35 member F2)
- MAP4K4 (mitogen-activated protein kinase kinase kinase kinase 4)
- TLR4 (toll like receptor 4)
- ZDHHC6 (zDHHC palmitoyltransferase 6)
- NISCH (nischarin)
- WASHC4 (WASH complex subunit 4)
- TMEM115 (transmembrane protein 115)
- ZMIZ1 (zinc finger MIZ-type containing 1)
- ERBB2 (erb-b2 receptor tyrosine kinase 2)
- CLPB (ClpB family mitochondrial disaggregase)
- RGS16 (regulator of G protein signaling 16)
- AUP1 (AUP1 lipid droplet regulating VLDL assembly factor)
- AMBRA1 (autophagy and beclin 1 regulator 1)
- IFRD2 (interferon related developmental regulator 2)
- CHIC2 (cysteine rich hydrophobic domain 2)
